Gene list: G6PC1
Species: Homo sapiens
Database: Harmonizome dataset LINCS L1000 CMAP CRISPR Knockout Consensus Signatures
Description: glucose-6-phosphatase catalytic subunit 1 (NCBI Entrez Gene Database, 2538)
Link: https://ncbi.nlm.nih.gov/gene/2538
Set type: gene perturbation
Association: gene-gene associations by differential expression of gene A following perturbation of gene B
Measurement: gene expression by L1000 assay

Increased expression (250):
HS2ST1, NFKBIE, NUSAP1, PCP4, TMEM158, ASS1, TNC, MAOA, KRT19, PRKAR2B, PLIN2, SELENOP, VEGFA, FCGBP, PCLAF, LXN, CHGB, RNF128, PCNA, REG1A, FKBP10, DMBT1, SERPINF1, CXCL14, CCP110,
CRABP1, RAD23B, CTSZ, PF4, SPON2, CPE, TMEM176A, TESC, MEN1, A2M, CDC42, NID2, PRKACB, NTS, NMU, CHST2, TMEM176B, DEFA6, CYP1B1, NPY, MMD, RPS17, PRR7, FABP5, AKR7A3,
CHN2, PCSK1, PPP1R16B, PDGFD, DEFA5, DLK1, SPINK2, MGAT2, LMNB1, IGFBP4, TMT1A, MARCKSL1, DNAJC12, RTN2, NPTN, NBL1, CHI3L1, BTF3P11, CA12, SMC1A, PRPS2, IGFBP5, ZMIZ1, BEX1, MXRA5,
LYZ, PLA2G2A, TSPAN5, ISYNA1, GRB7, PCOLCE, BRINP1, WT1, ARSL, LSM5, PAX5, REG1B, MUC2, TSPYL5, H2AX, SPINK4, PTGIS, HIRA, MMP7, DPYSL3, ARID4A, MMP9, ARHGAP6, SELENOF, REG3A,
TLCD3A, PDLIM4, INSM1, PTP4A2, VWA1, BTBD1, PLEKHJ1, XYLT1, PDLIM3, DNPH1, TFF1, AKR7A2, HNMT, DHDDS, CCL22, RTN1, PARM1, TYMS, TCF7, LIMS1, APOD, CNPY3, SLC7A8, CD83, DENND2D,
CCL4, LGALS4, TFRC, RAMP1, RAB13, CDKN2C, HBD, SDC2, CREB3L1, PPIC, INSR, IL13RA2, TSPAN8, HOXD1, ICA1, EYA1, PEX6, LSR, ARHGAP26, CFB, MAPKAPK5, GATM, VCAM1, CAMK2B, ACSL5,
RARRES1, PTPRN2, CST1, PITX3, TUBB2B, TIMM9, PRDX4, MT3, TBC1D16, ARHGAP32, LAMP5, DDAH1, SIRT3, KCNMB4, TXN, PITPNC1, MXRA8, PPIB, ALOX5, BCL2L2, PLS3, G0S2, LMO2, ASPH, PLEK,
ELOVL2, PPARG, COL6A2, PDE10A, SCG5, CAMKK2, KCNJ2, RGS17, IL17RB, RBFOX1, OLFM4, CLIC1, COL6A3, P2RX5, CTNNAL1, PRUNE2, CLEC7A, CST4, ETFB, MAP3K5, LRP8, BCL2A1, NR2F1, GAS7, CD320,
IPO13, PDE1A, RAP1A, TMED3, RNASE1, CLDN3, CBX5, DUOX2, CD209, ZNF721, TM4SF4, SPDEF, SPINK1, GNAZ, NPM3, GZMK, COL9A3, RGS5, SLC12A8, PUDP, ZNF160, HOPX, BCAT2, CA11, ZMAT4,
GLB1L2, KCTD14, CILP, NNMT, SC5D, LYN, ATP8A1, PRSS3, DEPTOR, MAPT, SLC22A17, YWHAH, CD300A, STS, AHDC1, ARPC2, SV2B, MAN1C1, THAP11, SPTSSA, IRAG2, OLFM1, CELP, HAUS2, SLAMF8

Decreased expression (250):
IFI27, ADI1, CAV2, CCN2, SLPI, YTHDF1, FIS1, SCGB2A2, ALCAM, MEF2C, SCGB2A1, TNNC1, KRT6A, ANO1, EIF1AY, TICAM1, ANXA3, CSTA, CAV1, CLIC5, AKR1B10, PIP5K1B, S100P, GPRC5A, GPX3,
KDM5D, RB1, IFIT1, DEFB1, CLCA2, SOX17, SERPINB8, MX1, MSLN, ABCG1, WNT5A, MYO6, MNAT1, RGCC, SCGB1D2, NFATC3, ELANE, PLCE1, ACKR3, MSX1, NEDD9, NVL, AZU1, AMOTL2, ESR1,
RHCG, PODXL, ARHGEF10, LRIG1, UGT2B17, ASAP2, ZNF185, SYCP2, FMO2, KRT14, SDC1, TUFT1, KRT16, DSP, PSAP, RPL10, SLC39A4, TNFSF10, ISG15, ELOVL4, NSDHL, FLRT3, KLK10, TKTL1, ABLIM1,
TRIM16, PALLD, MS4A3, POLR2J, MET, CALML5, S100A2, WDR26, PI3, LAMB3, GRAMD2B, AMIGO2, PRMT1, RNASE2, CSRP2, CTSV, USP7, KRT17, PDZD2, HSPA4L, PHF11, FOLR1, DAPK1, ANO10, PALMD,
H2BC5, DDIT4, NR1D2, SPRR1B, SIK1, SELE, TBC1D9, SLC39A14, EFNB2, LAMC2, LTBP2, TRIB3, STIP1, INTS6, UCKL1, MUC16, ABCA12, DIDO1, SLC7A5, EGR1, S100A7, RAB11FIP1, FERMT2, CLIC3, UGT2B4,
MPDZ, SCEL, FXYD3, PRG2, KLF5, AKR1C2, RRAD, U2AF1, GSTA1, AMDHD2, SLC47A1, CYB5R1, ELP3, PMAIP1, GULP1, DDX3Y, ID3, SCGB1A1, STAP2, FZD6, FBLN5, COL4A3, CYP2E1, ST6GALNAC2, SCUBE2,
SPRR2B, KDM7A, MYH10, ULK1, RHOD, EMP1, CEP70, DYNLRB1, EFNA1, COX17, SOX11, SLC12A1, AKAP9, PPP1R9A, BCAT1, PAWR, TFAP2C, CCR2, KLF4, SERPINB2, ZSCAN31, ARHGAP12, H1-10, PSMA7, UBE2G2,
SERPINA5, FBN1, ZNF395, ATXN3, GUSBP3, CYP2C8, TOP6BL, LMCD1, PLK1, WWC2, ADAR, CXCL2, ABCF2, CFHR5, F2RL1, MAP1LC3B, TNNT2, THBD, RARRES2, IL1A, GRB14, PDZK1, BTG3, IL36G, TRIM38,
TARBP1, POGK, ZKSCAN1, SLC39A6, AKR1C3, NINL, TAF1D, IER2, RCAN1, CLDN8, CRCT1, SPAG1, RND3, UGT2B28, SNAPC1, CYP7A1, TDRD7, CFHR4, EMX2, TFAM, CRISP3, MMRN1, PITRM1, BST2, UBASH3A,
OPTN, IFIH1, ODC1, ABCA6, BICD1, NELL1, PTHLH, SHCBP1, MICALL1, ARL4A, CST6, PILRB, MKRN1, CDV3, EYA2, RIOX2, CUL1, IL36RN, CARMIL1, PARD3, ATF3, CYP1A1, NCOA1, SERPINB3, SLC38A4
